# RIPK1 knockdown 96h HT29

Organism: Homo sapiens
Source: Enrichr library L1000 Kinase and GPCR Perturbations
Set type: genes differentially expressed after knockdown, knockout, mutation or overexpression of the named gene
Resource: https://clue.io/

Up-regulated or higher (300):
GLP2R, SOCS7, OR7A5, RAB3A, MTNR1A, TWNK, BTNL3, H2BC13, KLF7, CTNNA1, PKDREJ, ZNF550, APBA1, FASTKD4, REG1CP, PAM, OR12D2, HDAC7, ZNF37BP, SIL1, LINC02249, ACSL6, AIP, NCOA3, IDS,
GON4L, DOK3, POU3F3, SLC25A20, NOS1AP, DTX2, LAPTM4A, HAND2-AS1, CPM, HAPLN1, DLK2, RPAP1, IKZF2, DHDDS, ATP6V1H, IL21, RFC1, NRTN, IFI35, NOS1, SNTG2, CBLB, ACAD10, IL6R, ZBTB7B,
GSTM2, RPL13, FAM186A, STMN4, MSRA, MID1IP1, ATP10B, TEX28, CCT8, CTSZ, GJA9, FOXD2, EXOSC5, OXR1, TMED2, STXBP5L, RIN3, SEMA4F, EEF2KMT, NELL1, PTPN12, INPP5E, KIFC3, TBC1D19, INO80D,
TET3, MTMR1, GFOD1, FZD8, SLC31A2, NUP133, WDR5B, CDH7, ARMCX4, P2RX2, CEACAM4, TOR4A, FUT2, LOC339290, GLT8D2, YIF1B, GCN1, MRPS12, CCDC33, ATRX, H3C8, AVPR1B, TLR1, ACTA2, TONSL,
SF3B1, SEMA6C, PEX16, ZC3H7A, BAD, RAB6A, OGDH, PPP2R2B, COPZ1, KCND1, TCEAL2, WSCD2, NDUFC2, TRAF2, SH2D3C, RCVRN, NRIP2, HNRNPUL1, ESRRA, ULBP1, GPR157, SUPT7L, IRS4, TIAM2, GFRA2,
CDH8, SYN3, EMC7, MC5R, LENEP, PCDHGA1, TMBIM1, KCNG1, COPG1, FBXL18, ERCC4, MROH7, RNF113A, PPFIA3, LIMCH1, GJA8, INSL3, PRG4, DCUN1D2, KAT8, WDR25, ATP8A2, SUCLG1, TLR6, ZNF460,
SLC5A7, FASLG, FOXO4, FSTL4, H3C6, SLC22A14, SULT1B1, DNPH1, PBX2, TTI2, CDK19, ULK4, OR1G1, H2BC14, UFSP2, NIPAL2, DBH, NPDC1, SLC1A4, ZNF79, SLC26A2, SNCA, MAPKAPK5-AS1, UBE2V2, MMP3,
SLC12A9, FTSJ1, PDK2, FAM120C, CYLD, DRD2, CSRNP3, GLRX3, ICAM1, BTNL2, H2BC7, GEMIN8, PDCD6, AFF2, GPX5, SMCP, GABARAPL3, SRCAP, GABRA3, DNASE2B, TRIM52, TTC21B, CFAP410, IL1RAPL2, ADRB1,
KRT35, SUMO4, DDX42, PAPSS1, DLX4, PRKAG2, PYCR3, MOCS3, IL24, ALLC, CATSPERB, WHR1, PSG9, TMEM186, SDHD, MAPK3, KIR2DL1, TMEM45A, TMEM223, FGF12, MFSD11, SLC12A4, LGALS13, DNAJC4, ASPHD1,
ERBB3, AMN, GMPPA, DLG4, EEF1B2, MMP12, EPB41L4A, ADI1, SLC9D1, POU2F1, ZNF778, PTMA, PPFIBP2, KIF5C, ABCB8, PRAMEF11, IL19, UTP14A, PAK5, TRIM5, COLQ, MYLK, ZNF212, PLEKHH3, CHAT,
RARB, HECW1, PRDM13, RPN1, PPARD, ATP1A1, CD40LG, VPS33A, TNF, PAGE1, LOC440792, ATF7, PRCP, MTMR8, ATP2B2, ZNF343, AKAP3, DTNA, PCDHA3, ARFIP2, PVT1, EIF2B5, DPF3, KMT2A, RPS23,
GSTM1, LARP1, TMPRSS5, OR7A17, ARB2A, EFR3B, GRK1, ZNF384, FLJ20712, LOC257152, SPN, TNFRSF13B, MAS1, MAOA, MOSPD2, GATB, SLC18A3, SHOX, TRIP6, OR3A3, UFM1, ALK, ECEL1, KHDC4, SPACA1

Down-regulated or lower (300):
BCO1, PCDHB6, PLEKHM2, TULP1, CRISP1, PANK2, BCR, PEX14, ZNF22, ATG7, PKD2L2, NPAS1, RRS1, OBP2A, THOC5, PPP2R3B, AMBN, NSF, SEMA6B, LINC00342, SMC1A, TIMM8A, TCF3, CASQ2, TTLL3,
SPP2, LOC100507630, FHL2, GPR32, DAZAP2, PPP2R1B, INVS, ARID1A, HSF2, HIP1R, OR52A1, CCDC144A, LOC100287590, TRMT9B, GPR37L1, ZMYM4, DRD3, LRIT1, ATF1, BMS1, TMOD2, HS3ST3B1, OR5I1, NRF1, EDDM3A,
PSMC3IP, CD83, PHIP, SLC35F2, PIWIL1, NLGN4Y, IFNA6, E2F1, METTL2B, CNN2, ICA1, ZNF3, TIMM17A, BAZ2B, TTLL5, TMEM80, HUNK, TARDBP, TFEB, LTK, GOLGA6A, KIF25, AFF3, ANKRD36BP2, TSSK1B,
PCDHB13, R3HDM1, ZBTB33, TRAF6, TRBC2, KPNA1, POM121L9P, TLX1, ENDOU, RPS21, CYP4A11, HEXA-AS1, CHAD, ACKR5, GPC4, MAIP1, ADRA1A, AKIRIN2-AS1, CDK9, HOXA5, GAST, HYMAI, PIH1D1, LARGE1, ZNF41,
RAD51D, FAM13A, PILRA, RIF1, MTO1, BIRC7, LPAL2, ATAD2B, XPNPEP1, CCDC82, ATP6V0D1, SHPK, RPS15A, EIF5, ASIP, DSPP, FANCL, MRPL58, CEP135, UCP3, CFAP74, LSR, CCDC106, NEURL1, ACAT2,
EPHA1, NBPF10, CHRNE, FAM53B, LDHC, CEP162, SEPTIN6, ANGEL2, AP4E1, H2AC15, ZIC4, GARNL3, RMI1, LAS1L, DRC4, HUS1, CKAP2, FBXO4, PRPF4, APOF, TSKU, PSMB1, UPF3B, POLR2C, RSU1,
CYP19A1, CIT, HESX1, KLF8, NACA2, MLL4, USP33, GSAP, SIGLEC5, POU6F1, RAB3IL1, TLL1, S100PBP, ENOX2, CHRNA10, PRPF38B, HAUS7, GLRA2, GNAQ, SIRT5, INPP5J, VN1R1, SCN11A, ALOX5, TRPA1,
GABRG3, KLHDC4, H2AX, ZSCAN12, PBOV1, TIMELESS, KIAA0087, PFDN1, ADGRA2, PLXNB1, INTS15, TBK1, DMC1, MYL7, ZBP1, DAD1, LFNG, IL13RA1, PPP2R5A, POPDC2, REL, OXLD1, ITGAM, LMX1B, GDF2,
KDM5B, CD5L, DMP1, CRLF2, TEX10, CD79A, VRK3, POLR2J4, USP24, PATZ1, USP34, SDK2, ZBTB7C, FN3KRP, NIN, SMARCD1, RDH16, PTGDR, CCHCR1, LTC4S, RNF40, FCGR1A, FGF3, DNAJB1, KCNA3,
BCL7B, GFER, CCDC134, MCAM, ECPAS, NPHP4, ANAPC2, NCBP3, BMPR1B, DOCK10, HOXA6, ZKSCAN7, GRIN2D, ITPR3, PHF11, GSTK1, CDY1, IL36A, MBOAT7, EMILIN1, GGA1, TBX1, TCL6, SGTA, ODAD2,
CD3E, IMPDH1, CMA1, KRT76, PDZRN4, CDC25B, AP4M1, KCNIP2, EHMT2, SACM1L, MSRB1, DTNB, TRGV5, WRAP73, CHD3, CUTA, ENPP4, TPM1, PAX9, OGFOD3, BCAP29, CEMP1, CD14, MPL, RPL32,
SYNC, HNRNPH3, ZSCAN2, HLA-DOA, CEBPG, PNKP, CYP7B1, CEACAM3, LOC1720, APOBEC3B, RIBC2, MAPK13, HLA-DRB4, DDX19A, HERC3, CDK5R2, CCDC93, TBR1, UBE3B, MKRN3, CNTNAP3B, TMED5, LXN, OR3A2, KRR1
